Organism: Homo sapiens
Source: Enrichr library LINCS L1000 Chem Pert
Set type: genes differentially expressed after treatment with a drug or compound
Resource: https://clue.io/

Up-regulated or higher (50):
CLPX, CACYBP, DLGAP4, NAXD, CPD, FSD1, CCL17, ARHGAP28, CFAP45, BATF, CXCL11, COPS8, CLTA, CHD3, CA12, CLEC7A, EP400, CYP2E1, CIZ1, DSP, KDELR2, DSG2, CHRDL1, CIAPIN1, CDC20,
TENT4A, KCNJ5, GMNN, PPP3R1, ELK4, CDS2, GHR, DECR2, GPR12, ARID4B, ARAP2, CCNB2, CBFA2T2, DYNLT3, NOTCH1, AKR1A1, CCL8, EI24, AKIRIN2-AS1, DLGAP1, CR2, CNOT6, ANK2, GNG5, ADGRE5

Down-regulated or lower (16):
ABHD5, AKR1C1, ARHGAP25, ARID1A, ATXN7L1, BCL6, CNOT8, COASY, COPZ2, DLEC1, FAM215A, KCNB2, MELK, NOP14-AS1, NTRK2, REX1BD

Set: CPC006 A375 24H-fluspirilen-4.21
